CPC020 A549 6H-miochol-10.0
Homo sapiens, Enrichr library LINCS L1000 Chem Pert

Set type: genes differentially expressed after treatment with a drug or compound
Resource: https://clue.io/

Up-regulated or higher (80):
ABCG1, ALDH9A1, ALDOA, ANKRD12, ARHGAP28, ASAP2, BEX4, BNIP3, CASKIN2, CASP1, CCHCR1, CCNE2, CD7, CD81, CLEC1B, CLEC2B, CLN3, CNPY2, COPS7B, CRHR2, CXXC1, CYCS, DLGAP4, DNM1L, DTNA,
EP300, ERBB3, GABPB1, GFAP, GINS3, GNG5, HAVCR1, HMOX1, HSPA1L, HUS1, IFNGR1, IGHMBP2, IL21R, IL22RA1, INPP5B, JAK2, KAT8, KCNA3, KDM3A, KLHL26, L1CAM, LAMB4, LAPTM5, MPZL1, NALF2,
NEU2, NPEPL1, NR3C1, NR4A2, NRG1, NUP133, OGT, OPRM1, PDE6G, PIGF, PKLR, PPIA, PRPF4, PSORS1C2, PTMA, REEP4, RPA1, RREB1, SERPINB13, SLC26A1, SLC27A3, SOX11, SYNRG, TJP1, TMEM109,
TMT1A, TRIM13, WNT7A, WSB2, XK

Down-regulated or lower (70):
NPBWR2, ASGR2, ZMIZ1, CALCRL, AZI2, AOAH, GTF2E2, PSMC6, DPF2, DDR1, CASP6, ABHD5, ZNHIT2, ETHE1, BCAT1, ARRB2, HCG4, BLOC1S1, C6orf62, BEST2, BABAM2, ITGA10, ARL3, EFHD1, UBE3C,
TM9SF1, CISD1, ACAP1, INPP1, HESX1, ADM, BRCA2, NET1, GABRP, ARL4C, GCAT, ZNHIT6, PARP2, MACF1, CCL18, AKR1A1, ZNF783, IL6ST, LRRC15, TFPI, APOC4, LYRM1, PRB1, FAM184A, ATN1,
EIF1AX, FUBP1, BZW1, CDHR1, FAM114A2, BIN3-IT1, ESYT1, PVRIG, DAP, AIMP2, PPAT, DECR2, FPR3, RAE1, SGF29, CPM, AMPH, CLDN7, PTGS1, SPEN
